LJP009 HCC515 24H-dasatinib-0.37
Homo sapiens, Enrichr library LINCS L1000 Chem Pert

Set type: genes differentially expressed after treatment with a drug or compound
Resource: https://clue.io/

Up-regulated or higher (79):
FGFR4, NAMPT, FXYD2, MEIS1, CFB, CES1, ACACB, AKR1C3, FN1, BCL6, MAOA, RPL38, ETNK1, FMO3, MUC1, WFDC2, CDH1, ELF3, OAS1, SCNN1A, IFIT3, ID1, SLC39A8, C2CD5, SLPI,
TNS1, PON2, CXCL5, TSPAN8, RHOV, ADH1B, RAB13, CCPG1, CYP4B1, TNFSF10, NFE2L2, NAT1, MSMB, EPHX1, ASAH1, STAT1, UBE3B, SPP1, NEAT1, IFIT1, SELENBP1, SAT1, ENPP2, AQP3, FOXO4,
CETN2, LTB, PBX1, DUSP1, LAMA2, TSPAN13, TXNL4B, CAPN1, MMP7, CST1, SRGN, XBP1, ALDH3B1, BEX1, ALDH1A1, TFAP2A, IDO1, CTNNA1, GPNMB, SERPING1, DSTN, GAD1, TIMM17B, MMP12, RHOB,
FXYD3, CA12, NUPR1, ADD3

Down-regulated or lower (53):
- ACSL3 (acyl-CoA synthetase long chain family member 3)
- ARL4C (ARF like GTPase 4C)
- BICD2 (BICD cargo adaptor 2)
- CALML5 (calmodulin like 5)
- CAMP (cathelicidin antimicrobial peptide)
- CCND2 (cyclin D2)
- CHIC2 (cysteine rich hydrophobic domain 2)
- CHST2 (carbohydrate sulfotransferase 2)
- CLTB (clathrin light chain B)
- CTNNAL1 (catenin alpha like 1)
- DDX3Y (DEAD-box helicase 3 Y-linked)
- DFFA (DNA fragmentation factor subunit alpha)
- DLK1 (delta like non-canonical Notch ligand 1)
- DNAJB6 (DnaJ heat shock protein family (Hsp40) member B6)
- EFHD2 (EF-hand domain family member D2)
- EIF4A1 (eukaryotic translation initiation factor 4A1)
- ENC1 (ectodermal-neural cortex 1)
- EPB41L4B (erythrocyte membrane protein band 4.1 like 4B)
- EPHB2 (EPH receptor B2)
- FBXL12 (F-box and leucine rich repeat protein 12)
- FJX1 (four-jointed box kinase 1)
- FOSL1 (FOS like 1, AP-1 transcription factor subunit)
- FST (follistatin)
- H2BC8 (H2B clustered histone 8)
- HBEGF (heparin binding EGF like growth factor)
- ITGA6 (integrin subunit alpha 6)
- KLF4 (KLF transcription factor 4)
- KLK6 (kallikrein related peptidase 6)
- KRT6B (keratin 6B)
- LPIN1 (lipin 1)
- MGLL (monoglyceride lipase)
- NPTX2 (neuronal pentraxin 2)
- PHLDA1 (pleckstrin homology like domain family A member 1)
- PHLDA2 (pleckstrin homology like domain family A member 2)
- PRKAG2 (protein kinase AMP-activated non-catalytic subunit gamma 2)
- PRKCH (protein kinase C eta)
- PRSS2 (serine protease 2)
- PRSS3 (serine protease 3)
- PTGER4 (prostaglandin E receptor 4)
- PTN (pleiotrophin)
- RBP1 (retinol binding protein 1)
- RPS4Y1 (ribosomal protein S4 Y-linked 1)
- SDC2 (syndecan 2)
- SERPINB6 (serpin family B member 6)
- SNX7 (sorting nexin 7)
- SOX9 (SRY-box transcription factor 9)
- STX1A (syntaxin 1A)
- TNFRSF21 (TNF receptor superfamily member 21)
- TPM1 (tropomyosin 1)
- TSC22D2 (TSC22 domain family member 2)
- TUBA4A (tubulin alpha 4a)
- USP1 (ubiquitin specific peptidase 1)
- WWTR1 (WW domain containing transcription regulator 1)
